Organism: Homo sapiens
Source: Harmonizome dataset Tahoe Therapeutics Tahoe 100M Perturbation Atlas
Set type: drug perturbation
Association: gene-drug perturbation associations by differential expression of gene following drug perturbation
Measurement: gene expression by RNA-seq

Increased expression (100):
HSP90B1, MMAB, HSP90AA1, PPP1R15A, KRT17, ELL2, BACE2, MT2A, MTUS1, TXNIP, HIVEP2, FNDC3A, SEMA3A, RPS19, LMO7, IFIH1, MXD1, RPS12, LAMB3, PMAIP1, HERC4, SMURF1, ERRFI1, MAP4K4, TOP1,
ARHGAP26, HSPA5, NPM1, CHST11, PCBP3, MUC16, EIF1, PDIA6, ZC3HAV1, RPL26, SLC7A2, AKAP12, RAB7A, NKD1, FLNB, AP2B1, MGAT5, RPL5, HSPA8, OASL, SMOC1, GPCPD1, HSPH1, PTPN12, ERO1B,
PUM2, DSPP, SLC2A3, TPT1, EPSTI1, RPS27A, COLEC11, KMT2C, JARID2, MCTP2, SPTAN1, ERC2, KDM2A, HSP90AB1, RPS3, CYP3A5, KDM5A, RALA, SMAD3, RPS20, SNX25, GRB10, CRIM1, EEF2, FTH1,
DCBLD2, ITPRID2, RPS17, KLF6, FXR1, ETS2, P3H2, ARRDC3, ANXA1, NCOR2, CAPZA2, FAT1, IGF2BP3, CXCL8, IGF1R, TPI1, YWHAG, PPP4R3B, SAMD9, IRS2, ARIH1, TFG, TSC22D2, KLF5, EZR

Decreased expression (100):
- GAPDH (glyceraldehyde-3-phosphate dehydrogenase)
- TXNRD1 (thioredoxin reductase 1)
- ITGA2 (integrin subunit alpha 2)
- ANXA2 (annexin A2)
- GPC6 (glypican 6)
- SMYD3 (SET and MYND domain containing 3)
- PABPC1 (poly(A) binding protein cytoplasmic 1)
- FN1 (fibronectin 1)
- POTEF (POTE ankyrin domain family member F)
- LPP (LIM domain containing preferred translocation partner in lipoma)
- LSAMP (limbic system associated membrane protein)
- GSK3B (glycogen synthase kinase 3 beta)
- ZBTB20 (zinc finger and BTB domain containing 20)
- ASPH (aspartate beta-hydroxylase)
- F3 (coagulation factor III, tissue factor)
- NF1 (neurofibromin 1)
- TRIO (trio Rho guanine nucleotide exchange factor)
- EXT1 (exostosin glycosyltransferase 1)
- DST (dystonin)
- LRRFIP1 (LRR binding FLII interacting protein 1)
- TNPO1 (transportin 1)
- OSMR (oncostatin M receptor)
- PTMA (prothymosin alpha)
- PATJ (PATJ crumbs cell polarity complex component)
- AK1 (adenylate kinase 1)
- TMEM165 (transmembrane protein 165)
- YWHAZ (tyrosine 3-monooxygenase/tryptophan 5-monooxygenase activation protein zeta)
- KPNB1 (karyopherin subunit beta 1)
- BRWD1 (bromodomain and WD repeat domain containing 1)
- MED13 (mediator complex subunit 13)
- FTL (ferritin light chain)
- RTN4 (reticulon 4)
- SMURF2 (SMAD specific E3 ubiquitin protein ligase 2)
- NPEPPS (aminopeptidase puromycin sensitive)
- EGR1 (early growth response 1)
- PLAUR (plasminogen activator, urokinase receptor)
- RAB11FIP1 (RAB11 family interacting protein 1)
- WSB1 (WD repeat and SOCS box containing 1)
- RAD51B (RAD51 paralog B)
- AGAP1 (ArfGAP with GTPase domain, ankyrin repeat and PH domain 1)
- ENO1 (enolase 1)
- CUX1 (cut like homeobox 1)
- PRELID2 (PRELI domain containing 2)
- NRG1 (neuregulin 1)
- CCNI (cyclin I)
- JMJD1C (jumonji domain containing 1C)
- DNAJC5 (DnaJ heat shock protein family (Hsp40) member C5)
- TBC1D22A (TBC1 domain family member 22A)
- S100A10 (S100 calcium binding protein A10)
- CEACAM6 (CEA cell adhesion molecule 6)
- RNF145 (ring finger protein 145)
- CHD1 (chromodomain helicase DNA binding protein 1)
- RNF213 (ring finger protein 213)
- BAZ2B (bromodomain adjacent to zinc finger domain 2B)
- ZEB1 (zinc finger E-box binding homeobox 1)
- MAST4 (microtubule associated serine/threonine kinase family member 4)
- DTNA (dystrobrevin alpha)
- KLHL24 (kelch like family member 24)
- NALF1 (NALCN channel auxiliary factor 1)
- MYO1E (myosin IE)
- PLEKHA5 (pleckstrin homology domain containing A5)
- MED13L (mediator complex subunit 13L)
- SBF2 (SET binding factor 2)
- UBE2K (ubiquitin conjugating enzyme E2 K)
- APBB2 (amyloid beta precursor protein binding family B member 2)
- GNAQ (G protein subunit alpha q)
- MSN (moesin)
- RABGAP1L (RAB GTPase activating protein 1 like)
- HUWE1 (HECT, UBA and WWE domain containing E3 ubiquitin protein ligase 1)
- PHLDA1 (pleckstrin homology like domain family A member 1)
- RAI14 (retinoic acid induced 14)
- ZNF217 (zinc finger protein 217)
- TPM4 (tropomyosin 4)
- PDZD8 (PDZ domain containing 8)
- CALM2 (calmodulin 2)
- UBE2E2 (ubiquitin conjugating enzyme E2 E2)
- RBMS3 (RNA binding motif single stranded interacting protein 3)
- ARHGAP32 (Rho GTPase activating protein 32)
- RABGEF1 (RAB guanine nucleotide exchange factor 1)
- UGCG (UDP-glucose ceramide glucosyltransferase)
- EMP1 (epithelial membrane protein 1)
- GRAMD1B (GRAM domain containing 1B)
- RAB22A (RAB22A, member RAS oncogene family)
- YWHAE (tyrosine 3-monooxygenase/tryptophan 5-monooxygenase activation protein epsilon)
- ARHGEF12 (Rho guanine nucleotide exchange factor 12)
- IGF2BP2 (insulin like growth factor 2 mRNA binding protein 2)
- SH3D19 (SH3 domain containing 19)
- FNDC3B (fibronectin type III domain containing 3B)
- PRRC2B (proline rich coiled-coil 2B)
- MCTP1 (multiple C2 and transmembrane domain containing 1)
- ZXDC (ZXD family zinc finger C)
- DNAJC1 (DnaJ heat shock protein family (Hsp40) member C1)
- BBX (BBX high mobility group box domain containing)
- ASH1L (ASH1 like histone lysine methyltransferase)
- LCORL (ligand dependent nuclear receptor corepressor like)
- ERBIN (erbb2 interacting protein)
- SPAG9 (sperm associated antigen 9)
- LTN1 (listerin E3 ubiquitin protein ligase 1)
- MORF4L2 (mortality factor 4 like 2)
- BABAM2 (BRISC and BRCA1 A complex member 2)

Set: Fluvoxamine (maleate)_NCI-H2122
Fluvoxamine (maleate) perturbation in NCI-H2122 cell line (Tahoe Therapeutics)
